CRCGN012_HEPG2_24H:F21
Homo sapiens, Harmonizome dataset Carcinogenome Chemical Perturbation Carcinogenicity Signatures

c.i. acid red 114 10.05 um perturbation at 24 h in HEPG2 (Carcinogenome)

Set type: small molecule perturbation
Association: gene-small molecule perturbation associations by differential expression of gene following small molecule perturbation
Measurement: gene expression by L1000 assay

Increased expression (40):
E2F2, MYLK, P4HTM, STK10, MCOLN1, TIAM1, UBQLN2, LCN2, CARMIL1, CYCS, SNAP25, SLC75A1, NUDT9, NOTCH1, ANO10, KCNK1, MLLT11, CCNF, CSK, LOC122526780, DNAJB2, MEF2C, PFKL, MTERF3, ALDOC,
PHKA1, CCDC85B, PTCH2, MOGAT1, PITPNB, ADH5, ABCC5, PPARG, TMOD1, NSMF, FXYD7, DENR, LSR, AP2M1, DENND2A

Decreased expression (30):
- KDM3A (lysine demethylase 3A)
- CDC20 (cell division cycle 20)
- TARBP1 (tRNA guanosine 2 -O-methyltransferase TARBP1)
- DSG2 (desmoglein 2)
- TRIB3 (tribbles pseudokinase 3)
- MAP7 (microtubule associated protein 7)
- EGF (epidermal growth factor)
- PCCB (propionyl-CoA carboxylase subunit beta)
- CCNB2 (cyclin B2)
- OXA1L (OXA1L mitochondrial inner membrane insertase)
- TLE1 (TLE family member 1, transcriptional corepressor)
- DHX29 (DExH-box helicase 29)
- FGFR4 (fibroblast growth factor receptor 4)
- MAP4K4 (mitogen-activated protein kinase kinase kinase kinase 4)
- NT5DC2 (5'-nucleotidase domain containing 2)
- LYPLA1 (lysophospholipase 1)
- NCK1 (NCK adaptor protein 1)
- SLC5A6 (solute carrier family 5 member 6)
- TCERG1 (transcription elongation regulator 1)
- STMN1 (stathmin 1)
- HMG20B (high mobility group 20B)
- PRPF4 (pre-mRNA splicing tri-snRNP complex factor PRPF4)
- ATG14 (autophagy related 14)
- SNX11 (sorting nexin 11)
- RLN2 (relaxin 2)
- MSH6 (mutS homolog 6)
- ZNF586 (zinc finger protein 586)
- EXOC5 (exocyst complex component 5)
- DHRS9 (dehydrogenase/reductase 9)
- P2RX5 (purinergic receptor P2X 5)
